Organism: Homo sapiens
Source: Enrichr library LINCS L1000 Chem Pert
Set type: genes differentially expressed after treatment with a drug or compound
Resource: https://clue.io/

Up-regulated or higher (52):
- ABI2 (abl interactor 2)
- ADAMTS7 (ADAM metallopeptidase with thrombospondin type 1 motif 7)
- AHCYL2 (adenosylhomocysteinase like 2)
- ANK2 (ankyrin 2)
- ANKRD26 (ankyrin repeat domain 26)
- ATN1 (atrophin 1)
- ATP2A3 (ATPase sarcoplasmic/endoplasmic reticulum Ca2+ transporting 3)
- BAX (BCL2 associated X, apoptosis regulator)
- BCAT1 (branched chain amino acid transaminase 1)
- BCL6 (BCL6 transcription repressor)
- CALU (calumenin)
- CAPN9 (calpain 9)
- CCDC81 (coiled-coil domain containing 81)
- CD4 (CD4 molecule)
- CFAP68 (cilia and flagella associated protein 68)
- CMAS (cytidine monophosphate N-acetylneuraminic acid synthetase)
- DENND3 (DENN domain containing 3)
- DMP1 (dentin matrix acidic phosphoprotein 1)
- EEF1D (eukaryotic translation elongation factor 1 delta)
- ERAP1 (endoplasmic reticulum aminopeptidase 1)
- FMNL1 (formin like 1)
- FNDC3A (fibronectin type III domain containing 3A)
- GJB3 (gap junction protein beta 3)
- IMPDH1 (inosine monophosphate dehydrogenase 1)
- IRF5 (interferon regulatory factor 5)
- KBTBD11 (kelch repeat and BTB domain containing 11)
- KCNK5 (potassium two pore domain channel subfamily K member 5)
- LDB3 (LIM domain binding 3)
- MARS1 (methionyl-tRNA synthetase 1)
- NPRL2 (NPR2 like, GATOR1 complex subunit)
- NR3C1 (nuclear receptor subfamily 3 group C member 1)
- NRIP3 (nuclear receptor interacting protein 3)
- PLXNA1 (plexin A1)
- POLR1HASP (POLR1H antisense, pseudogene)
- PPP1R14B (protein phosphatase 1 regulatory inhibitor subunit 14B)
- PPP2R5D (protein phosphatase 2 regulatory subunit B'delta)
- PROS1 (protein S)
- PWP1 (PWP1 homolog, endonuclein)
- PYGL (glycogen phosphorylase L)
- RAB31 (RAB31, member RAS oncogene family)
- RAD50 (RAD50 double strand break repair protein)
- RPL18 (ribosomal protein L18)
- SIKE1 (suppressor of IKBKE 1)
- SLC3A2 (solute carrier family 3 member 2)
- TM4SF1 (transmembrane 4 L six family member 1)
- ZNF839 (zinc finger protein 839)
- ZNF84 (zinc finger protein 84)
- ZNF93 (zinc finger protein 93)
- ZNRF4 (zinc and ring finger 4)
- ZP2 (zona pellucida glycoprotein 2)
- ZPBP (zona pellucida binding protein)
- ZRSR2 (zinc finger CCCH-type, RNA binding motif and serine/arginine rich 2)

Down-regulated or lower (45):
ACO2, ADAMTS13, ADAMTS8, AKAP8L, APC2, ASPH, ATG3, ATP5PO, ATP6V1E1, BBLN, CASP2, CDH6, CEACAM5, CENPS, CHPF2, CNTNAP1, CPSF7, CSNK1A1, DAG1, DLG3, DNAJC22, DPYSL4, EID1, GDPD5, GOLPH3,
HNRNPL, HTT, ICA1, ICAM3, ILK, ISL1, ITGA8, KATNA1, KAZN, NPM1, NR0B1, NR0B2, POLG2, SHTN1, SPAG1, TPGS2, UBE3B, UBE3C, WASHC3, ZMYM2

Gene list: CPC017 HEPG2 6H-odq-10.0
